Organism: Homo sapiens
Source: ChEA3 benchmark signatures
Content: genes that go up after a single transcription factor is knocked out, knocked down or overexpressed (GEO study)

Genes (202):
ABCB1, ACIN1, ACSL1, ADGRB1, AEBP2, AGO2, AK2, ANP32A, ARMC6, ATF4, ATP6V0B, BANF1, BRD2, BTG3, CALM2, CBX3, CCDC85B, CCT5, CCT6A, CCT7, CCT8, CDC37, CNPY2, COX4I1, COX6C,
CSDE1, CSNK1A1, CT45A1, CT45A6, CTTN, CYCS, DDX39A, DERL1, DGKD, DHX38, DIAPH1, DKC1, DROSHA, EBNA1BP2, EEF1A1, EEF1D, EIF2S1, EIF3B, EIF3CL, EIF3J, EIF3K, EIF4B, EIF4E, EIF4H, EIF5A,
ELAC2, ELMO2, EPHA2, EZR, FABP5P7, FARSA, FAT1, FAU, GFUS, GHITM, GJA1, GLRX3, GOLGA4, GUF1, H2BC11, HLA-E, HMGXB4, HNRNPA1, HNRNPC, HNRNPD, HNRNPM, HSPA1A, HSPA1B, ID1, IL32,
INO80B, LARP1, LDHA, LMAN1, LOC102724594, LRRC59, LSG1, M6PR, MAN1A1, MAN2B1, MRPS16, MRPS23, MT-ND1, MT-ND2, MT-ND6, MTRNR2L12, MYC, NACA, NAP1L1, NASP, NBPF19, NDUFB9, NDUFC2-KCTD14, NHP2, NME2,
NOMO2, NPIPB5, NPM1, NUCLEOLIN, NUP88, PAICS, PFN1, PLEC, POFUT1, POLR2B, POMZP3, PPIA, PPY, PRDX1, PRRC2C, PSMA6, PTDSS1, PTGES3, PTRH2, PUS1, RAB5C, RAB7A, RABGGTB, RDH11, RPL11,
RPL14P1, RPL15, RPL17, RPL18A, RPL21, RPL23A, RPL23AP42, RPL26, RPL27, RPL27A, RPL31, RPL32, RPL38, RPL7, RPL9P8, RPS10, RPS11, RPS14, RPS17, RPS18, RPS2, RPS20, RPS26, RPS27A, RPS27L,
RPS3, RPS4X, RPS8, RPS9, RRM2, RRP12, RRP9, RSL24D1, S100A9, SF3B5, SF3B6, SIAE, SLC16A1, SLC25A39, SLC25A5, SLC25A6, SLC35F2, SLC43A3, SLC7A1, SNRPE, SNX2, SOAT1, SRMS, SRP14, SSR4,
SUB1, TBCA, TFRC, TM9SF1, TM9SF3, TMC5, TMEM33, TMSB10, TMX2, TNPO1, TOMM5, TOP1MT, TPM2, TPX2, TSPYL5, TTC1, UBA1, UBE2D3, UBE3A, UQCRB, UQCRQ, VDAC2, WDR74, XPO1, YARS2,
YWHAE, ZNF207

Experiment: MYC OE U2OS HUMAN GSE66927 RNASEQ UP
